Organism: Homo sapiens
Source: Harmonizome dataset Tahoe Therapeutics Tahoe 100M Perturbation Atlas
Set type: drug perturbation
Association: gene-drug perturbation associations by differential expression of gene following drug perturbation
Measurement: gene expression by RNA-seq

Increased expression (100):
PITPNC1, GPRC5A, RPS6, CRIM1, VIM, RPLP1, TBC1D8, ACTG1, STC1, PDLIM5, PABPC1, ITGA2, SLC38A2, DUSP5, MCL1, PHLDA1, PLOD2, ST6GAL2, ALCAM, SMYD3, PCBP2, RPS19, RPL35A, HIVEP2, EPAS1,
RICTOR, AGO2, FLNB, RFFL, EIF1, IMMP2L, RPL23, HSPD1, BMP6, ZSWIM6, MED13, SRGAP1, NAP1L1, ABTB2, PTPN12, NRIP1, UACA, DOCK5, KANK1, MAP4K4, INTS6, RPS20, MKLN1, USP47, MYO1E,
BPTF, PDE4D, HMGA2, BASP1, ERBIN, DUSP16, SLC2A3, PAQR5, TOP1, SHANK2, ACSL3, ZNF638, ETNK1, MARCKS, WWOX, MAP7, ARIH1, HERC4, KLF6, ATP13A3, PDE10A, RND3, ELL2, RPLP0, AXL,
RPL37A, GRAMD1B, AADAC, NABP1, FNDC3A, SSH1, LMO7, SPSB1, MED13L, ST3GAL1, EGR1, RALA, RSPO3, ITGB5, CSGALNACT2, SMOC1, CEMIP, MCTP1, MYO10, RALGAPA1, TFPI, SLC4A7, THSD4, TMEM156, CCDC88A

Decreased expression (100):
STAT1, SPTBN1, TXNRD1, HSPA5, AKR1C2, PARP14, SERPINE1, RNF213, CYP24A1, LDHA, NDRG1, SOD2, VMP1, PAPPA, TNS3, SBF2, CLTC, TOP2A, GLIS3, CSGALNACT1, EHBP1, CANX, CXCL5, ARHGAP26, TNIP1,
OSMR, CA12, MAP1B, PTPRJ, CMIP, RPS2, AHNAK2, KDM3A, BIRC6, FAM107B, AOPEP, RIGI, CLINT1, DDX60L, NAMPT, NPM1, EIF4G2, ASPH, CENPF, ITGB1, TCF12, SERPINB9, AP3B1, HDLBP, DSTN,
ADAR, ATG7, MKI67, NCOA7, ANLN, ROBO1, GAPDH, ARL6IP1, ALDH1A1, IGFBP4, KRT18, TTC28, CALM2, ZMYND8, MYOF, GFPT1, RRBP1, IGF1R, GOLGB1, ANXA4, LAMB3, TMSB10, RAI14, RPS6KC1, IQGAP1,
EIF2AK2, FGD6, GPC6, KRT7, EXT1, KCTD9, TRIO, NRP1, ARFGEF2, DHRS3, GARS1, IFIT3, PGK1, ABTB3, LMNA, ENO1, EREG, CAMTA1, PLEC, RAD21, B4GALT1, APP, RPH3AL, TPM1, TMSB4X

Gene list: Lenalidomide (hemihydrate)_A549
Lenalidomide (hemihydrate) perturbation in A549 cell line (Tahoe Therapeutics)
